Organism: Homo sapiens
Source: ChEA3 benchmark signatures
Content: genes that go up after a single transcription factor is knocked out, knocked down or overexpressed (GEO study)

Genes (537):
ATP1A1, KIRREL1, FAM20C, DDX24, TMED10, TAOK1, BNIP3L, NCOA4, GRN, HSPG2, PDCD6, PRKAR1A, HLA-A, NSUN2, SERINC3, NAMPT, PXDN, RO60, SPARC, RNF213, TFRC, HLA-E, TPM1, B2M, OS9,
COL6A2, ICAM1, MICAL3, EIF3M, PAPPA, GBP1, CDK6, LARP1, TBX3, ITGA2, ST13, CDKN1A, FBN1, SMAD3, ZFYVE16, HNRNPC, FN1, GBP3, RHOA, RPS6KA3, UGCG, SACK1A, AKAP12, MMP2, GAPDH,
NES, MT2A, SLFN5, SERPINH1, MBNL2, TMSB4X, IFIT3, USP33, MYL12B, GTF2I, GLIPR1, SLC39A14, YWHAQ, SAMD4A, PLXNB2, EIF4G1, HLA-DPB1, PSME1, SRSF1, RPS19, GLO1, AGRN, TMED2, PARP14, ANXA2,
KDM5A, AKR1B1, SDCBP, ATP2C1, HOMER2, RPN1, P4HA1, NOTCH2, KIF13A, PPP1CB, CAPN2, LDHA, RPL41, KTN1, PLEC, RPS17, GOLGA8A, TGFA, SMAD2, COL18A1, JAK1, COPB2, RNF145, TM9SF2, S100A6,
ITGB8, CCT5, EIF4A1, CXCL1, KCTD20, PTEN, SDC4, HSBP1, LUM, HUWE1, TRIP12, ITGA3, ABL2, LAMP1, UBE2H, HLA-DPA1, CDC5L, PTMA, TAPBP, CALD1, NID1, SUPT16H, ANXA5, ADAR, DST,
CTNNB1, IFI16, BNIP3, HLA-DRB3, PMEPA1, TNFAIP3, SURF4, PLAT, OAS3, PRPF40A, LAMC1, YME1L1, MDM2, CTSD, FTL, ACTN1, TMEM43, IPO9, MORF4L2, B4GALT5, CEMIP2, IER3, MT1E, PBXIP1, CTSC,
ITGA5, ARRDC3, SLC25A37, CD59, CXCL8, CDV3, PANK3, CD74, DYNC1H1, SSH1, DLGAP5, RPS27L, CKAP4, RNF19A, DRAM1, HLA-B, DAXX, NAV1, GNG12, EIF2S3, BIRC3, SPTBN1, PDPK1, SLC5A3, PDIA4,
SAMHD1, SERPINE2, MFSD12, THBS2, ZC3H11A, VDAC1, KYNU, VMP1, NQO1, RPS10, ZEB2, FLNA, ATP2B1, CALU, SPTAN1, CLIC4, SOD2, M6PR, HDGF, ALDH1A3, MATR3, CNOT12, CSNK1A1, ADAM10, ETS1,
TNC, MYH9, WTAP, CD46, NRP1, OPTN, ADAM12, BAG6, SEMA3C, TGFBI, TGFBR1, ADAM17, YWHAG, DOCK7, RANBP2, PTPRS, LPP, FBN2, ZNF217, DUSP10, HNRNPU, BIRC6, NRIP1, TPM4, MCAM,
NREP, NFKB1, ACTB, RCN1, CYLD, TPT1, ACTR3, INHBA, ENAH, SETX, IL1RAP, UBQLN1, SLC16A3, SLC7A5, SRSF11, PPFIBP1, SEPTIN6, SH3GLB1, BBX, IFITM3, CD44, AKAP13, GBP2, NSD1, EIF3C,
TASOR2, BZW1, FMN1, MACROH2A1, IQGAP1, RAI14, ITGAV, DKK3, CTTN, LIF, LGALS1, PHLDA1, ZNF292, CDC50A, CD47, GLG1, IFI44, HLA-DRA, AHCTF1, IL1B, TM9SF3, EID1, C1R, SLC43A3, CLIC1,
WDR1, PDIA3, MARCHF6, BPNT2, EGLN1, CAP1, PURB, ZFR, FTH1, SYNJ2, SLC2A1, PREX1, CCN1, EIF4A2, MRPL36, TPI1, TMED7, UBC, ADAM9, CMPK1, NPM1, DUSP3, PTPN11, AKT3, TOP2B,
AFF4, RHOB, RPL3P4, VPS13C, ITGA1, DDX5, CALR, COL7A1, TNFAIP2, YWHAZ, RPN2, RPL7L1, CMTM6, GAPVD1, KIFC3, TRIO, TMEM59, P4HA2, IPO7, C3, CALM2, APP, NFE2L1, RPL19, CANX,
CAPRIN1, PPIB, HSP90B1, SERPINE1, SQSTM1, MYL6, CCND1, IFI6, TMBIM6, COL5A1, UBE2D3, PKM, USP9X, CALM1, DDX17, CTSB, PALM2AKAP2, COPB1, OSMR, DDX3X, H3-3B, GFPT2, CSDE1, HLA-C, TAGLN2,
WNT5A, WDR26, GRB10, MAP1B, PLPP6, SERBP1, STAT1, BIRC2, EXOC5, UHMK1, NT5E, PBRM1, RPS27, IGF2R, UBE3A, YWHAB, MELTF, RNASE12, PRKDC, NUCB1, ZNF24, CDH2, STC1, RRM2B, RND3,
SERINC1, SLC39A6, LAMB1, USP34, PPP1R15A, AHNAK2, PPP1R15B, NFKBIA, COL5A2, HSPA4, HLA-F, RAB31, ADGRG1, DDX21, ACTN4, SCARB2, SEL1L, GNS, VCAN, PLOD2, CNN3, NFKBIZ, RPS24, NGFR, ABHD2,
CXCL2, PIEZO1, SLC44A1, CDC42SE1, STAT2, PDLIM4, ARL4C, CTSS, PPP4R2, ZBTB38, RPS6, SFRP1, TMX3, RIMBP3C, PSME2, RB1CC1, MACF1, FSTL1, CD109, MORF4L1, AFAP1, SACS, NRBP1, BTG1, RHOQ,
DYNC1LI2, LGALS3BP, FBXO32, ANKRD11, PTGFRN, PGAM4, PGK1, LAMP2, IFI27, ENO1, FLNB, DPYSL2, KDM5B, CSNK2A2, HEG1, SLC4A7, FAT1, HECTD1, RHOC, TARS1, DDOST, TNFRSF10B, HSP90AB1, COL4A2, IFIT1,
PLCG2, P4HB, WARS1, VCL, ERAP2, ISG15, CHD4, EIF3I, ACADVL, CAMSAP2, ITPR3, NUCKS1, ECE1, THBS1, DOCK1, PTPN12, CD276, GOLGB1, CTNNA1, ARHGAP35, CLTC, PDIA6, ABR, EDIL3, LAMB3,
NR1D2, COPA, VEGFA, MMP14, HLA-DRB1, SP100, MYO1B, HIF1A, STT3B, CSRP1, MLEC, ACTG1, SEPTIN9, HELZ2, TOMM20, NOMO2, DTX3L, TRIM22, ATF4, MX1, GALNT2, EIF5, CEP170, MAP4K4, NONO,
SAMD9, TLN1, LHFPL2, SUPT6H, XRCC5, PTTG1IP, SF3B1, PFKP, PSD3, PTPRF, SPAG9, ZNFX1, IFI44L, CDH13, SPEN, FNDC3B, IL6ST, GANAB, RLIM, UGGT1, ARHGEF2, ARHGAP5, NARS1, KIF5B, ITGB1,
DEK, MAPK6, L1CAM, EXT1, IL1A, MCL1, ZBED6, DENND5A, ATP13A3, CCL2, TMEM132A, STC2

Experiment: FOXQ1 OE SKMEL147 HUMAN GSE103071 RNASEQ UP
